# NG25_SNU-423

Organism: Homo sapiens
Source: Harmonizome dataset Tahoe Therapeutics Tahoe 100M Perturbation Atlas
Set type: drug perturbation
Association: gene-drug perturbation associations by differential expression of gene following drug perturbation
Measurement: gene expression by RNA-seq

NG25 perturbation in SNU-423 cell line (Tahoe Therapeutics)

Increased expression (100):
HDAC9, SOD2, SERPINE1, EEF2, MYH9, FNDC3B, STC1, ADM, ICAM1, PCBP2, HIVEP2, DCBLD2, B2M, LDHA, TRIO, IGFN1, SOX9, RPS18, NAV2, NPM1, PPP1R15A, CD44, HLA-A, GPC6, APP,
FN1, ZMIZ1, VEGFA, MCL1, RUNX1, RND3, ITGA2, CALR, AKAP12, SFTPA2, COL6A3, APLP2, STAT1, SQSTM1, PPFIBP1, SMAD3, TNS3, SPTBN1, FMNL2, TNIP1, VCAN, ARRDC3, BNIP3, RPL3, MSN,
ETS1, EIF4G2, C3, ASPH, TPM3, ATP2B1, OPTN, ITGB1, FTH1, PARP14, ANKRD1, MT2A, VIM, EFNA5, ATXN1, IFIT2, EIF2AK2, JMJD1C, NEDD4L, PALM2AKAP2, JUN, RNF213, HLA-C, SP100, HIF1A,
TNFAIP3, ZSWIM6, KLF6, EEF1A1, IRAK2, PFKFB3, MYO10, SVIL, SHB, ITGA3, TENT5A, UBA6, MX1, P4HA1, EDIL3, PKM, HMGA1, PHLDA1, EEF1G, HUWE1, PPP1R18, HMGA2, PPARD, ADAR, PLOD2

Decreased expression (100):
- HSP90AA1 (heat shock protein 90 alpha family class A member 1)
- FRMD4A (FERM domain containing 4A)
- HSPA5 (heat shock protein family A (Hsp70) member 5)
- FTL (ferritin light chain)
- TPT1 (tumor protein, translationally-controlled 1)
- GAPDH (glyceraldehyde-3-phosphate dehydrogenase)
- TOP2A (DNA topoisomerase II alpha)
- ZMYND8 (zinc finger MYND-type containing 8)
- SLC38A2 (solute carrier family 38 member 2)
- ACTG1 (actin gamma 1)
- ARL6IP1 (ARL6 interacting reticulophagy regulator 1)
- RPL37A (ribosomal protein L37a)
- ATRX (ATRX chromatin remodeler)
- IER3 (immediate early response 3)
- CENPF (centromere protein F)
- RPS6 (ribosomal protein S6)
- WSB1 (WD repeat and SOCS box containing 1)
- TMSB10 (thymosin beta 10)
- IGFBP3 (insulin like growth factor binding protein 3)
- P4HA2 (prolyl 4-hydroxylase subunit alpha 2)
- MYOF (myoferlin)
- RPL35A (ribosomal protein L35a)
- RPS24 (ribosomal protein S24)
- ASPM (assembly factor for spindle microtubules)
- VCL (vinculin)
- KPNB1 (karyopherin subunit beta 1)
- AHNAK (AHNAK nucleoprotein)
- SPARC (secreted protein acidic and cysteine rich)
- CTSD (cathepsin D)
- RPL9 (ribosomal protein L9)
- RPL37 (ribosomal protein L37)
- MAGI2 (membrane associated guanylate kinase, WW and PDZ domain containing 2)
- COL1A1 (collagen type I alpha 1 chain)
- HLA-B (major histocompatibility complex, class I, B)
- CPPED1 (calcineurin like phosphoesterase domain containing 1)
- ANKHD1 (ankyrin repeat and KH domain containing 1)
- KIF4A (kinesin family member 4A)
- RPL34 (ribosomal protein L34)
- TPM4 (tropomyosin 4)
- ZHX2 (zinc fingers and homeoboxes 2)
- KDM3A (lysine demethylase 3A)
- PAPPA (pappalysin 1)
- DST (dystonin)
- RAB1A (RAB1A, member RAS oncogene family)
- PALLD (palladin, cytoskeletal associated protein)
- TRPC4AP (transient receptor potential cation channel subfamily C member 4 associated protein)
- FBXO32 (F-box protein 32)
- TMEM263 (transmembrane protein 263)
- CAVIN1 (caveolae associated protein 1)
- HSPH1 (heat shock protein family H (Hsp110) member 1)
- VDAC1 (voltage dependent anion channel 1)
- ARPC2 (actin related protein 2/3 complex subunit 2)
- NPEPPS (aminopeptidase puromycin sensitive)
- PTMA (prothymosin alpha)
- DIAPH2 (diaphanous related formin 2)
- ARFGAP3 (ARF GTPase activating protein 3)
- ANLN (anillin, actin binding protein)
- LCORL (ligand dependent nuclear receptor corepressor like)
- ST13 (ST13 Hsp70 interacting protein)
- PIK3C2A (phosphatidylinositol-4-phosphate 3-kinase catalytic subunit type 2 alpha)
- LRRC7 (leucine rich repeat containing 7)
- RPL19 (ribosomal protein L19)
- NUCKS1 (nuclear casein kinase and cyclin dependent kinase substrate 1)
- MKI67 (marker of proliferation Ki-67)
- KDM5B (lysine demethylase 5B)
- LOX (lysyl oxidase)
- N4BP2L2 (NEDD4 binding protein 2 like 2)
- GCC2 (GRIP and coiled-coil domain containing 2)
- RPL11 (ribosomal protein L11)
- CNTN6 (contactin 6)
- AFF3 (ALF transcription elongation factor 3)
- OGA (O-GlcNAcase)
- CITED2 (Cbp/p300 interacting transactivator with ED-rich tail 2)
- LITAF (lipopolysaccharide induced TNF factor)
- KCNMA1 (potassium calcium-activated channel subfamily M alpha 1)
- ABI3BP (ABI family member 3 binding protein)
- RPLP1 (ribosomal protein lateral stalk subunit P1)
- COPB1 (coat protein complex I subunit beta 1)
- FRMPD4 (FERM and PDZ domain containing 4)
- GOLGA4 (golgin A4)
- RPL31 (ribosomal protein L31)
- RPS21 (ribosomal protein S21)
- PHLDB2 (pleckstrin homology like domain family B member 2)
- SORBS2 (sorbin and SH3 domain containing 2)
- SLC25A5 (solute carrier family 25 member 5)
- DCAF7 (DDB1 and CUL4 associated factor 7)
- GREM1 (gremlin 1, DAN family BMP antagonist)
- FUS (FUS DNA/RNA binding protein)
- RPS27A (ribosomal protein S27a)
- ZCCHC7 (zinc finger CCHC-type containing 7)
- TENM2 (teneurin transmembrane protein 2)
- NIPBL (NIPBL cohesin loading factor)
- SUPT3H (SPT3 homolog, SAGA and STAGA complex component)
- CELF1 (CUGBP Elav-like family member 1)
- THOC2 (THO complex subunit 2)
- PSD3 (pleckstrin and Sec7 domain containing 3)
- DLG1 (discs large MAGUK scaffold protein 1)
- PCBP3 (poly(rC) binding protein 3)
- INSIG1 (insulin induced gene 1)
- KHDRBS1 (KH RNA binding domain containing, signal transduction associated 1)
